Set: CPC006 LOVO 6H-chr 2797-80.0
Species: Homo sapiens
Database: Enrichr library LINCS L1000 Chem Pert
Set type: genes differentially expressed after treatment with a drug or compound
Resource: https://clue.io/

Up-regulated or higher (104):
APOD ATP13A1 MNAT1 FAH LINC00472 CACNG4 KDM4A ADCY9 BRCA2 TCERG1 GYS1 PRKCI PPARG APEH APBA1 MARS1 ZSCAN5A STX1A NOS3 EIF4B FBXW10B CASP8 MAB21L1 BEX4 ZWILCH
COLQ ASH1L IL17RC DOCK9 EI24 KIF5C CALM1 ELOC FOXF1 FBXL12 DCAF11 TRIM13 GABBR2 L1CAM ASRGL1 COPS8 GFAP DTL ARHGAP35 BRD3OS PHKB IFNAR1 CAPRIN1 FERRY3 CCL25
FAT1 NRG1 CBLL1 GK2 ACO2 CDC14A CLDN7 EIF1AX PKP3 ARIH1 AMDHD2 PYGL AP3S2 CDHR1 HSD17B11 ZSWIM1 MAPKBP1 TJAP1 UBQLN2 SCYL3 TMEM97 EFCAB11 EPAS1 TM4SF1 AAK1
ASGR2 CRBN XPNPEP2 ADH5 BOLA1 ZNHIT3 GAPDH C2CD5 DNTTIP2 ZNF787 IL13RA1 JPT2 JUN TERF2IP EMC7 CACNG5 NEU2 HMBS RBM15B ATN1 GAR1 APOC4 KCNK5 GOLGA2 PRKAG2
LSM14A ZNF79 PTK2B OR10J1

Down-regulated or lower (67):
- ADAP1 (ArfGAP with dual PH domains 1)
- ADM (adrenomedullin)
- AHNAK (AHNAK nucleoprotein)
- AKAP13 (A-kinase anchoring protein 13)
- ALG12 (ALG12 alpha-1,6-mannosyltransferase)
- ANXA11 (annexin A11)
- APBB2 (amyloid beta precursor protein binding family B member 2)
- ARHGEF6 (Rac/Cdc42 guanine nucleotide exchange factor 6)
- ARL3 (ARF like GTPase 3)
- ASPH (aspartate beta-hydroxylase)
- BBS4 (Bardet-Biedl syndrome 4)
- BCLAF1 (BCL2 associated transcription factor 1)
- BRCA1 (BRCA1 DNA repair associated)
- CALY (calcyon neuron specific vesicular protein)
- CCL19 (C-C motif chemokine ligand 19)
- CD47 (CD47 molecule)
- CENPC (centromere protein C)
- CENPN (centromere protein N)
- CEP170 (centrosomal protein 170)
- CFAP68 (cilia and flagella associated protein 68)
- CHRNA4 (cholinergic receptor nicotinic alpha 4 subunit)
- CLSPN (claspin)
- CNNM3 (cyclin and CBS domain divalent metal cation transport mediator 3)
- CPNE6 (copine 6)
- CPOX (coproporphyrinogen oxidase)
- CUL4B (cullin 4B)
- DAG1 (dystroglycan 1)
- DCAF7 (DDB1 and CUL4 associated factor 7)
- DDR1 (discoidin domain receptor tyrosine kinase 1)
- DLK2 (delta like non-canonical Notch ligand 2)
- DNAH3 (dynein axonemal heavy chain 3)
- EBP (EBP cholestenol delta-isomerase)
- EEF1G (eukaryotic translation elongation factor 1 gamma)
- EGFR (epidermal growth factor receptor)
- EIF4EBP1 (eukaryotic translation initiation factor 4E binding protein 1)
- EML3 (EMAP like 3)
- FAM50A (family with sequence similarity 50 member A)
- FPGS (folylpolyglutamate synthase)
- GRIN1 (glutamate ionotropic receptor NMDA type subunit 1)
- GYG2 (glycogenin 2)
- HFE (homeostatic iron regulator)
- HLA-DRA (major histocompatibility complex, class II, DR alpha)
- HNRNPH2 (heterogeneous nuclear ribonucleoprotein H2)
- HNRNPL (heterogeneous nuclear ribonucleoprotein L)
- IMPG1 (interphotoreceptor matrix proteoglycan 1)
- ITGA1 (integrin subunit alpha 1)
- KCNB2 (potassium voltage-gated channel subfamily B member 2)
- KIFBP (kinesin family binding protein)
- LHX1 (LIM homeobox 1)
- LINC01565 (long independently transcribed non-coding RNA 1565)
- MISP (mitotic spindle positioning)
- PCMT1 (protein-L-isoaspartate (D-aspartate) O-methyltransferase)
- PDE4DIP (phosphodiesterase 4D interacting protein)
- POLG2 (DNA polymerase gamma 2, accessory subunit)
- PPP1R15A (protein phosphatase 1 regulatory subunit 15A)
- PRSS23 (serine protease 23)
- PWP1 (PWP1 homolog, endonuclein)
- RAB11FIP2 (RAB11 family interacting protein 2)
- RAB27A (RAB27A, member RAS oncogene family)
- RBM6 (RNA binding motif protein 6)
- RMC1 (regulator of MON1-CCZ1)
- SCP2 (sterol carrier protein 2)
- SMARCA4 (SWI/SNF related BAF chromatin remodeling complex subunit ATPase 4)
- SRC (SRC proto-oncogene, non-receptor tyrosine kinase)
- TARBP1 (tRNA guanosine 2 -O-methyltransferase TARBP1)
- TJP1 (tight junction protein 1)
- TSC22D3 (TSC22 domain family member 3)
